# NCI-16221

Organism: Homo sapiens
Source: Harmonizome dataset LINCS L1000 CMAP Chemical Perturbation Consensus Signatures
Set type: small molecule perturbation
Association: gene-small molecule associations by differential expression of gene following small molecule perturbation
Measurement: gene expression by L1000 assay

Decreased expression (4):
KLHDC2 MTA1 TOMM34 NFKBIB
